Organism: Homo sapiens
Source: Enrichr library RNAseq Automatic GEO Signatures Human
Set type: genes differentially expressed between conditions of a GEO RNA-seq study

Up-regulated or higher (250):
BKGD MGA STX12 ROCK2 PSAT1 B2M HSP90AB2P RALGAPB NADK2 CEBPB ABL2 SLC1A4 ITGAV TRAK2 RFX7 CEBPG PFKFB2 MACF1 IQGAP2 GAPVD1 ZBTB20 HEATR5A BPTF EIF1AY LNPEP
HSPD1 UGGT1 AC104534.3 NCOA3 ANKEF1 TSC22D3 PIKFYVE SLC25A36 SLC33A1 CHAC1 DOCK5 ITPR1 EIF2AK3 AKAP9 SLC39A14 ATXN1 CANX TOR1AIP1 SPIRE1 TRIM16 MTRNR2L10 MFAP3L SMAD5 NCR3LG1 LRRC8B
SLC5A3 FAM20A SIX4 CSNK1G1 LIX1L ITGA6 NQO1 HMBOX1 ERCC6 UBR4 HSPA13 AHNAK2 RAB3GAP1 LMAN1 HELZ SLC44A1 DST TRIM37 RAB39B DDIT3 RAB3IP ARFGEF2 TMTC2 FNDC3A EFR3A
PDE10A FAT1 HMOX1 MIB1 RMND5A UFM1 RRM2B MTHFD2 NBPF1 BDP1 IFRD1 TNPO1 HSPA9 DIP2B R3HCC1L CEP170 BRWD3 WARS1 GUCY1A1 ZC3HAV1 SLK HECTD1 USP9X TMEM260 RYR2
ATF6 USP25 ARHGEF12 MIER3 RASSF8 HIPK3 GPX8 APC FNIP1 ONECUT2 ATMIN EGF MATCAP2 LPIN1 HERC1 MYO9A RP11-848G14.5 PATJ KMT2A RORA OSGIN2 SAMD12 TES RO60 PSIP1
NACA UBR5 PRUNE2 SLITRK6 DENND4C GCLM TRIM16L TRIP12 SVIL EPB41L5 PLA2G12A PDZD8 ELAPOR2 DENND5B LRRC37A4P ITPR2 GRPEL2 AHR KLHL28 NEB FRAS1 IDH1 NIBAN1 LYST CPEB2
MAN2A1 MIA2 EDEM3 CILK1 ZNF460 ACAP2 SBF2 SLC16A1 TNKS ZFYVE26 CEP20 TENM1 RPSAP53 ASH1L ZBED6 LRRC58 APOL6 CLIC4 ALCAM GNPDA1 TCEA1 CBLN2 CLGN RLIM GOT1
AASS MEF2A RP11-329A14.1 SHTN1 PCNX1 CDV3 ASNS DYNC1H1 APPL1 ZNF81 PRKDC PANK3 CALU MMP16 DCP2 ANO6 RAB22A LIFR TARS1 SLC7A11 ZNF106 NUCB2 PTPDC1 NDEL1 NUP98
SARS1 MGAT4A KMT2C USF3 USP24 CACUL1 SIAH1 NBAS NEBL TRIB3 TTBK2 IARS1 MYCBP2 ALPK1 NR3C2 GOLGB1 GLUD1 SEL1L CCPG1 GHITM ERAP1 SETD7 AKAP13 VPS13D PPIL4
PTPRG PHC3 XPR1 MOCOS DGKH NMD3 SEL1L3 RP11-500M8.7 AKAP11 MDN1 SMG1 CERS6 PLCG2 TNRC6B KIDINS220 SCAF11 EPG5 TFRC BAG4 AC097374.2 MRPS35 TTC3 DNAJC3 TXNRD1 ME2

Down-regulated or lower (250):
ABHD17A, ABHD2, AC010970.2, ACBD4, ACLY, ACY1, AIF1L, AJUBA, AKT1S1, AL513523.1, AL513523.2, ALDH3B2, ALG3, ANP32B, APLN, ARHGAP33, ARHGEF1, ASMTL, ASPHD1, ATIC, ATP1B1, ATP5F1D, ATXN7L2, AURKAIP1, BEX3,
BMF, CALM3, CANT1, CBFA2T2, CCDC137, CCDC183, CCDC71, CCDC74B, CCDC85B, CCN1, CDCA4, CDK11A, CDT1, CHAF1A, CHMP1A, CHTF18, CKB, CLK2, CLN6, COBL, COPS6, CRIPAK, CSNK1D, CTDSP1, DDX11L9,
DHCR24, DHX33, DLG4, DMAP1, DUS1L, DUSP1, DUSP7, E2F1, ECH1, EDC3, EFHD2, EFNA3, EGR1, EIF1, EIF3C, EIF3FP3, EIF5A, ENTPD2, ENTREP3, ETFB, EXOC3, FAAH, FADS2, FBL, FBXL15,
FBXW4, FEZF2, FKBP8, FOS, FUS, G6PC3, GATD3, GOLPH3L, GPI, GTF2H4, GTF2IP13, GYG2, H4C5, HASPIN, HEBP1, HES1, HES4, HIRIP3, HLA-V, HMBS, HMGA1, HNRNPA2B1, HNRNPA3, HNRNPD, HNRNPM,
HNRNPUL2-BSCL2, HOXC12, HOXC13, HSD11B2, HSPBP1, ITPKB, KHDRBS1, KLK2, KLK3, KMT5C, LAS1L, LDHA, LDLR, LPCAT1, LRCH4, LRP3, LRRC26, LRRC75B, MAGED1, MAPK3, MARCKSL1, MBD3, MCM2, MCM3, MCM7,
MLF2, MLPH, MORF4L1, MPP2, MRPL12, MRPS34, MSRB1, MT-ATP6, MT-CYB, MT-ND4, MT-ND4L, MT-ND5, NAA10, NASP, NDRG2, NLE1, NMRAL1, NOP53, NR2C2AP, NR2F2, NR4A1, NSRP1, NT5DC2, NUCLEOLIN, NUDT8,
NXF1, OCIAD2, PABPC1, PCBP1, PCBP2, PCGF2, PEX10, PEX11G, PFN1P1, PGAP2, PGRMC2, PHGDH, PIDD1, PIGQ, PKM, PKMYT1, PKNOX2, PLA2G2A, PMM1, PMVK, POLD1, POLR3H, PPIF, PRKCD, PRPF19,
PSMC5, PTPA, RAB11B, RAB13, RAB1B, RAB6C, RAD54L, RBM42, RECQL4, RNF167, RNF208, RNF26, RP11-438J1.1, RP11-613E4.5, RPA1, RPL3, RPL9P25, RPS15, RPS28, SALL2, SBK1, SCAND1, SCARA3, SELENBP1, SERINC5,
SGSM3, SHKBP1, SLC25A10, SLC25A35, SLC25A6, SLC27A3, SLC37A4, SLC39A4, SLC44A4, SMARCC1, SMDT1, SMPD4, SPDEF, SRM, ST6GALNAC6, STARD3, STUB1, STX16, STX4, SUV39H1, SYNE4, SYNGR1, SYNGR2, TACC3, TARDBP,
TBC1D17, TERF2, TFAP4, TGIF2, TIMELESS, TIMM13, TM7SF2, TMCO5B, TMEM134, TMEM205, TSPO, TXN2, UBE2M, UBQLN2, UHRF1, UPK3A, VAMP2, VARS2, VASP, ZBED10P, ZBTB7B, ZNF385C, ZNF414, ZNF580, ZNF703

Gene set: Gsk 24 Hrs Weeks GSE114267 3
Study: GSE114267
